Fusidic acid_NCI-H596
Homo sapiens, Harmonizome dataset Tahoe Therapeutics Tahoe 100M Perturbation Atlas

Fusidic acid perturbation in NCI-H596 cell line (Tahoe Therapeutics)

Set type: drug perturbation
Association: gene-drug perturbation associations by differential expression of gene following drug perturbation
Measurement: gene expression by RNA-seq

Increased expression (88):
YAP1, NEBL, GLIS3, NAP1L1, UBR5, AGAP1, SLC38A2, PDE4D, BRWD1, RAD51B, ERBB4, EZR, SCD, JMJD1C, TXNRD1, AKAP12, LRRFIP1, NAV1, TENM3, FNDC3A, CD55, ABI1, PPP2R2A, RPL11, OSMR,
MED13L, NF1, EGFR, SLIT2, MAP4, MDM2, VMP1, EFNA5, TJP1, HSP90AB1, DSCAM, MPRIP, EPS8, FN1, RORA, TEAD1, LOC102724023, UVRAG, RPL26, RUNX1, SPTBN1, SNX9, KIF2A, CCNI, KANSL1,
NCKAP5, ZCCHC7, SGIP1, FNDC3B, AHNAK, PRELID2, SERPINE1, ELF3, PKM, BRIP1, RBPJ, SLTM, ANXA2, SEMA4B, PRRC2C, CDC42BPA, IMMP2L, FNBP1L, ADARB2, TMEM123, POTEF, SMYD3, USP34, KMT2C, PDE10A,
TCF7L2, ANKRD12, TNKS, RBM25, MAP1B, PLOD2, PTPRN2, LDHA, AFDN, MACF1, ITGB1, FLNB, NRG1

Decreased expression (63):
ROBO2, TPT1, GAPDH, EXT1, NAV2, HMGA2, VIM, SIPA1L3, PABPC1, CDH13, CXCL8, MT2A, IGF2, COL5A1, PSD3, NALF1, RPS19, SAMD4A, RPS12, RAP1B, TRIO, HSPA5, IGFBP3, RPS25, LMO7,
RPL23, IGF2BP2, PTMA, NAMPT, NKD1, GBE1, LAMB3, MYO1E, ENO1, STC1, RPL35A, NDRG1, H3-3B, ERO1A, DCBLD2, HNRNPC, AKAP13, NFAT5, PCCA, TMSB10, ANKRD11, RPS8, B2M, ASPH, MMAB,
PGK1, ZBTB20, RPS6, MCL1, HSP90AA1, FTL, VCL, GOLGA4, P4HA1, SEMA3A, PICALM, IQCJ-SCHIP1, HSP90B1
